Set: Lipopolysaccharide E. Coli O55:B5-1.25 mg/kg in Saline-Rat-Kidney-1d
Species: Rattus norvegicus
Database: Enrichr library DrugMatrix
Set type: genes differentially expressed in rat or human cells and tissues after a compound
Resource: https://ntp.niehs.nih.gov/drugmatrix/

Up-regulated or higher (295):
Acaa2, Acadl, Acp2, Acp5, Acss2, Adam15, Adamtsl4, Adh1c, Adora3, Adtrp, Agrn, Aif1, Ankrd13c, Anp32e, Anpep, Anxa1, Ap2m1, Apoe, Arap1, Arhgdib, Arrb2, Atp13a1, Atp2b1, Atp6ap2, B3galnt1,
Bcap31, Bsg, Bzw1, C1h19orf12, C1qa, C1qb, C1qc, C2, C3, Ca2, Calm3, Canx, Capg, Cavin3, Ccl2, Ccl5, Ccl6, Cd14, Cd53, Cd63, Cd74, Cdc42, Cdh1, Cebpd, Cfl1,
Chmp5, Cib1, Clec4a3, Clu, Cmtr1, Cnn3, Cnp, Cnpy3, Col4a1, Cp, Creld2, Cryab, Csrp1, Ctss, Ctsz, Cubn, Cxcl10, Cxcl11, Cxcl16, Cxcl9, Cxxc5, Cyp2e1, Cyp4a8, Dab2ip, Dcn,
Decr1, Dnpep, Dpp4, Eef2, Epcam, Esd, Etnk1, Ezr, Fcgr3a, Fgl2, Folr1, Ftcd, Fth1, G0s2, Gadd45a, Gbp2, Gclm, Gda, Glmp, Glycam1, Gmfg, Gpnmb, Gpx2, Gpx3, Grn,
Hcfc1r1, Hck, Herpud1, Hip1, Hipk1, Hprt1, Hspa5, Hspa8, Ibsp, Ifit1, Ifit2, Ifit3, Igfbp5, Il1b, Il2rg, Ip6k1, Ipmk, Irf1, Irf7, Irf9, Isyna1, Itm2c, Itpr3, Ivns1abp, Pnp,
Lcn2, Lcp1, Ldha, Lgals3bp, Lilrb4, LOC100910973, LOC120101643, LOC498277, LOC690768, Lrpap1, Lsp1, Lyz2, Macroh2a1, Maf, Manba, Map2k1, Marcks, Med20, Mgp, Ms4a7, Mtarc1, Myh9, Nherf1, Npc2, Npm1,
Nsmaf, Oas1k, Oasl, Ostf1, P4hb, Pabir1, Pan3, Pbld1, Pck1, Pdia3, Per1, Pgam1, Pgap2, Pgk1, Pigr, Pklr, Pla1a, Plac8, Plau, Plbd2, Plcg1, Ppp1cb, Ppp2r1b, Prss8, Psma1,
Psma4, Psma5, Psma6, Psmb10, Psmb3, Psmb7, Psmb9, Psmc2, Psmd11, Psmd2, Psme1, Psme2, Ptpn6, Ptprj, Pttg1ip, Rab11a, Rab8b, Rack1, Raly, Rapgef5, Rarres2, Rbm10, RGD1309362, RGD1561181, Rhog,
Rin2, Rnaset2, Rnf114, Rnps1, Rpl10, Rpl10a, Rpl12, Rpl23, Rpl39, Rpl6, Rps10, Rps11, Rps15, Rps19, Rps20, Rps6, Rpsa, Rsad2, RT1-Da, S100a4, S100a9, Samd9, Sdcbp, Sec11a, Selenof,
Selenop, Serp1, Serpina3n, Serping1, Sf3b2, Shisa5, Skap2, Slc13a2, Slc27a2, Slc31a2, Slc37a4, Slc3a1, Slc4a4, Slc7a12, Smad5, Smtnl2, Snn, Snw1, Snx2, Snx3, Sod2, Sp110, Sparc, Spcs3, Spp1,
Spp2, Sptbn1, Srsf11, Stat1, Stat2, Stat3, Stk10, Stt3b, Sub1, Sumo3, Swi5, Sypl1, Tagln2, Tgm2, Thada, Tmem14c, Tmem176a, Tmem50a, Tns1, Tpm4, Tpt1, Tram1, Trex1, Tsc22d1, Tsc22d4,
Tsen34, Tspan3, Tspan8, Tst, Tubb5, Txn1, Txnip, Tyrobp, Uba2, Ube2b, Ube2l6, Uhrf2, Uso1, Usp18, Vcam1, Vdr, Wbp1l, Wbp2, Wfdc2, Wls

Down-regulated or lower (305):
Aadat, Abcb6, Abhd14b, Abhd17c, Acadm, Acat1, Acox1, Acsm2, Acta2, Adhfe1, Adi1, Afg1l, Auh, Agtrap, Agxt2, Ahcy, Aifm1, Akr1a1, Akr7a3, Aldh6a1, Amfr, Anapc5, Anp32a, Apoo, Arid2,
Atp1b1, Atp5f1a, Atp5f1c, Atp5f1d, Atp5mc1, Atp5mc3, Atp5mf, Atp5pb, Atp5po, Atp6v0b, Atp6v0e2, Atp6v1c1, Baat, Banf1, Bckdhb, Bckdk, Bdh2, Bex3, Bkgd, Bola3, Btf3, Ca3, Calb1, Calml4, Camk2n1,
Ccng1, Cdc50a, Cdip1, Ces1c, Chchd3, Chst10, Cidea, Cisd1, Cisd3, Clybl, Cndp1, Coa5, Coprs, Cox14, Cox19, Cox7a2l, Cox7b, Crat, Crtap, Crym, Cryz, Csde1, Cstb, Ctsh, Cuta,
Cx3cl1, Cyb5a, Cycs, Dao, Dcxr, Ddc, Defb1, Degs1, Dgkg, Dhtkd1, Dio1, Dph3, Dpp7, Dus1l, Dusp3, Dusp7, Dynll2, Echdc1, Echdc2, Echs1, Eef1b2, Egf, Eif2s1, Eif4a1, Eif4g2,
Elovl1, Emc3, Etfb, Fabp4, Fads1, Fads3, Fahd1, Fasn, Fbln5, Fbp1, Fbxo9, Fbxw5, Fh, Fmo3, Fn3k, Fos, Fuom, Fxyd2, G6pc1, Galm, Gatm, Gbe1, Gc, Gchfr, Gclc,
Gdi2, Ggh, Glb1, Glod5, Glul, Gnmt, Grhpr, Gss, Gsta2, Gsta3, Gstp1, Gstt3, Gucy1b2, Haao, Hadh, Hao2, Hddc3, Hibadh, Hrg, Hsbp1, Hspe1, Iah1, Idh3g, Igfbp3, Igsf11,
Immt, Inmt, Irak1, Itpa, Ivd, Jun, Kcna2, Klc4, Klf9, Klk1b3, Kmo, Krt7, Lactb2, Lamp1, Lamtor1, Lamtor2, Ldhb, Ldhd, LOC100125365, LOC302085, LOC690109, Lrp2, Luc7l2, Lypla1, Macrod1,
Manbal, Mccc1, Mcrip2, Mdh2, Me1, Mgat4b, Mif, Mpc1, Mrpl15, Mrpl16, Mrpl28, Mrpl30, Mrps16, Msrb1, Mtch2, Nat8f3, Ncbp1, Ndufa10l1, Ndufa3, Ndufaf8, Ndufb10, Ndufb11, Ndufb5, Ndufb7, Ndufb8,
Ndufs2, Ndufs7, Ndufv2, Nipsnap1, Nit1, Nlgn2, Nme2, Nnt, Nop10, Nptxr, Nr0b2, Nrep, Ntmt1, Nudt4, Odc1, Oplah, Osgin1, Pacc1, Pah, Palm2akap2, Park7, Pcca, Pccb, Pef1, Pfdn5,
Pgrmc1, Phpt1, Pmpca, Popdc2, Ppp1ca, Ppp1cc, Ppp2cb, Prdx1, Prelid1, Prodh2, Prph, Psmb4, Psph, Pts, Pxmp2, Rab29, Ren, Retsat, Rexo2, RGD1564906, Rhoa, Rida, Rnls, Rpl29, Rpl32,
Rpl35a, Rps17, Rps3a, S100a1, Samm50, Sar1b, Sat2, Sc5d, Scnm1, Sdhd, Selenbp1, Serf2, Slc17a5, Slc19a1, Slc22a12, Slc22a18, Slc22a2, Slc25a3, Slc39a8, Slc3a2, Slc40a1, Slc6a8, Slco1a1, Sod1, Sostdc1,
Sparcl1, Src, Stard10, Stmn1, Stmp1, Sult1c2a, Tacr1, Tcp1, Tff3, Thap4, Timm13, Timm17a, Tle5, Tmed9, Tmem183a, Tmem205, Tmlhe, Tpm2, Trappc1, Trappc6a, Tsen15, Ubqln1, Ucp1, UGT1A6, Upb1,
Uqcrc2, Uqcrh, Urod, Ybx1, Zfp36
